APTO-253_A-172
Homo sapiens, Harmonizome dataset Tahoe Therapeutics Tahoe 100M Perturbation Atlas

APTO-253 perturbation in A-172 cell line (Tahoe Therapeutics)

Set type: drug perturbation
Association: gene-drug perturbation associations by differential expression of gene following drug perturbation
Measurement: gene expression by RNA-seq

Increased expression (100):
- KCNMA1 (potassium calcium-activated channel subfamily M alpha 1)
- TRIO (trio Rho guanine nucleotide exchange factor)
- HSP90AA1 (heat shock protein 90 alpha family class A member 1)
- HSPA5 (heat shock protein family A (Hsp70) member 5)
- HSP90B1 (heat shock protein 90 beta family member 1)
- GBE1 (1,4-alpha-glucan branching enzyme 1)
- PLOD2 (procollagen-lysine,2-oxoglutarate 5-dioxygenase 2)
- DCBLD2 (discoidin, CUB and LCCL domain containing 2)
- POTEF (POTE ankyrin domain family member F)
- COL8A1 (collagen type VIII alpha 1 chain)
- HSP90AB1 (heat shock protein 90 alpha family class B member 1)
- CALR (calreticulin)
- MAP1B (microtubule associated protein 1B)
- PRELID2 (PRELI domain containing 2)
- HDAC9 (histone deacetylase 9)
- MDM2 (MDM2 proto-oncogene)
- NUCKS1 (nuclear casein kinase and cyclin dependent kinase substrate 1)
- LDHA (lactate dehydrogenase A)
- DST (dystonin)
- MBNL2 (muscleblind like splicing regulator 2)
- STAT1 (signal transducer and activator of transcription 1)
- FNDC3B (fibronectin type III domain containing 3B)
- KIFAP3 (kinesin associated protein 3)
- ABCA1 (ATP binding cassette subfamily A member 1)
- SP100 (SP100 nuclear body protein)
- CACNA2D3 (calcium voltage-gated channel auxiliary subunit alpha2delta 3)
- CD44 (CD44 molecule (IN blood group))
- FBXL7 (F-box and leucine rich repeat protein 7)
- TPM3 (tropomyosin 3)
- VEGFC (vascular endothelial growth factor C)
- PICALM (phosphatidylinositol binding clathrin assembly protein)
- NEK7 (NIMA related kinase 7)
- P4HA1 (prolyl 4-hydroxylase subunit alpha 1)
- TLE4 (TLE family member 4, transcriptional corepressor)
- ZBTB20 (zinc finger and BTB domain containing 20)
- VCL (vinculin)
- RBMS3 (RNA binding motif single stranded interacting protein 3)
- CDH2 (cadherin 2)
- LMNA (lamin A/C)
- SON (SON DNA and RNA binding protein)
- MT1X (metallothionein 1X)
- SEMA3C (semaphorin 3C)
- UAP1 (UDP-N-acetylglucosamine pyrophosphorylase 1)
- LIMCH1 (LIM and calponin homology domains 1)
- TXNRD1 (thioredoxin reductase 1)
- FBN1 (fibrillin 1)
- IFI16 (interferon gamma inducible protein 16)
- PFN1 (profilin 1)
- ENO1 (enolase 1)
- SLC8A1 (solute carrier family 8 member A1)
- PDIA6 (protein disulfide isomerase family A member 6)
- MB21D2 (Mab-21 domain containing 2)
- RUNX1 (RUNX family transcription factor 1)
- RHOBTB3 (Rho related BTB domain containing 3)
- SDK1 (sidekick cell adhesion molecule 1)
- SLCO1B3 (solute carrier organic anion transporter family member 1B3)
- ZFP36L1 (ZFP36 like 1 zinc finger CCCH-type)
- SPARC (secreted protein acidic and cysteine rich)
- TENM3 (teneurin transmembrane protein 3)
- PDE4D (phosphodiesterase 4D)
- DPYSL3 (dihydropyrimidinase like 3)
- MYCBP2 (MYC binding protein 2)
- MSN (moesin)
- ETS1 (ETS proto-oncogene 1, transcription factor)
- HSPB1 (heat shock protein family B (small) member 1)
- ARL15 (ARF like GTPase 15)
- GAPDH (glyceraldehyde-3-phosphate dehydrogenase)
- IQGAP1 (IQ motif containing GTPase activating protein 1)
- INSIG2 (insulin induced gene 2)
- DIAPH3 (diaphanous related formin 3)
- SMC4 (structural maintenance of chromosomes 4)
- MEIS2 (Meis homeobox 2)
- ATAD2 (ATPase family AAA domain containing 2)
- MMP12 (matrix metallopeptidase 12)
- CLU (clusterin)
- FER (FER tyrosine kinase)
- PNPT1 (polyribonucleotide nucleotidyltransferase 1)
- OR51B5 (olfactory receptor family 51 subfamily B member 5)
- SOD2 (superoxide dismutase 2)
- ERCC6L2 (ERCC excision repair 6 like 2)
- KDM4C (lysine demethylase 4C)
- SUCNR1 (succinate receptor 1)
- ACTR2 (actin related protein 2)
- PSD3 (pleckstrin and Sec7 domain containing 3)
- MBNL1 (muscleblind like splicing regulator 1)
- EXT1 (exostosin glycosyltransferase 1)
- PCDH7 (protocadherin 7)
- AP2B1 (adaptor related protein complex 2 subunit beta 1)
- XKR6 (XK related 6)
- HELZ (helicase with zinc finger)
- UBA6 (ubiquitin like modifier activating enzyme 6)
- HILPDA (hypoxia inducible lipid droplet associated)
- HSPD1 (heat shock protein family D (Hsp60) member 1)
- TMTC2 (transmembrane O-mannosyltransferase targeting cadherins 2)
- BSG (basigin (Ok blood group))
- ALCAM (activated leukocyte cell adhesion molecule)
- ASCC3 (activating signal cointegrator 1 complex subunit 3)
- RRM2 (ribonucleotide reductase regulatory subunit M2)
- NFIX (nuclear factor I X)
- CXXC5 (CXXC finger protein 5)

Decreased expression (100):
- VIM (vimentin)
- PODXL (podocalyxin like)
- CDH13 (cadherin 13)
- PLAT (plasminogen activator, tissue type)
- AKAP12 (A-kinase anchoring protein 12)
- IGFBP3 (insulin like growth factor binding protein 3)
- ABI3BP (ABI family member 3 binding protein)
- CSTB (cystatin B)
- TPT1 (tumor protein, translationally-controlled 1)
- LOXL2 (lysyl oxidase like 2)
- SLC39A11 (solute carrier family 39 member 11)
- THBS2 (thrombospondin 2)
- SLC38A1 (solute carrier family 38 member 1)
- HLA-B (major histocompatibility complex, class I, B)
- NAV1 (neuron navigator 1)
- AHNAK (AHNAK nucleoprotein)
- CCND1 (cyclin D1)
- EIF1 (eukaryotic translation initiation factor 1)
- SEMA5A (semaphorin 5A)
- ITGA3 (integrin subunit alpha 3)
- COL5A1 (collagen type V alpha 1 chain)
- ANKRD11 (ankyrin repeat domain 11)
- CALM1 (calmodulin 1)
- FLT1 (fms related receptor tyrosine kinase 1)
- RPL37A (ribosomal protein L37a)
- FN1 (fibronectin 1)
- SIPA1L3 (signal induced proliferation associated 1 like 3)
- DKK3 (dickkopf Wnt signaling pathway inhibitor 3)
- RPS6 (ribosomal protein S6)
- RPL35A (ribosomal protein L35a)
- MAP4K4 (mitogen-activated protein kinase kinase kinase kinase 4)
- ADAMTS6 (ADAM metallopeptidase with thrombospondin type 1 motif 6)
- PRSS23 (serine protease 23)
- SH3KBP1 (SH3 domain containing kinase binding protein 1)
- SEPTIN9 (septin 9)
- KRT81 (keratin 81)
- CAVIN1 (caveolae associated protein 1)
- FLNB (filamin B)
- RABGEF1 (RAB guanine nucleotide exchange factor 1)
- SCD (stearoyl-CoA desaturase)
- RPLP2 (ribosomal protein lateral stalk subunit P2)
- RPL31 (ribosomal protein L31)
- RPS27A (ribosomal protein S27a)
- RPS6KA2 (ribosomal protein S6 kinase A2)
- EGFR (epidermal growth factor receptor)
- S100A6 (S100 calcium binding protein A6)
- RPS8 (ribosomal protein S8)
- CTSB (cathepsin B)
- EFNA5 (ephrin A5)
- MT2A (metallothionein 2A)
- LIMS1 (LIM zinc finger domain containing 1)
- IFIT3 (interferon induced protein with tetratricopeptide repeats 3)
- SLFN5 (schlafen family member 5)
- ARHGEF2 (Rho/Rac guanine nucleotide exchange factor 2)
- SORBS2 (sorbin and SH3 domain containing 2)
- IFITM1 (interferon induced transmembrane protein 1)
- ZNF217 (zinc finger protein 217)
- S100A11 (S100 calcium binding protein A11)
- RPL37 (ribosomal protein L37)
- MYL12A (myosin light chain 12A)
- FTL (ferritin light chain)
- RPL12 (ribosomal protein L12)
- GARS1 (glycyl-tRNA synthetase 1)
- CDC42BPA (CDC42 binding protein kinase alpha)
- TNS3 (tensin 3)
- NDRG1 (N-myc downstream regulated 1)
- CLIP2 (CAP-Gly domain containing linker protein 2)
- PALM2AKAP2 (PALM2 and AKAP2 fusion)
- RASA3 (RAS p21 protein activator 3)
- RTN4 (reticulon 4)
- NFE2L1 (NFE2 like bZIP transcription factor 1)
- DGKG (diacylglycerol kinase gamma)
- EPRS1 (glutamyl-prolyl-tRNA synthetase 1)
- ID1 (inhibitor of DNA binding 1)
- AHNAK2 (AHNAK nucleoprotein 2)
- RPS3 (ribosomal protein S3)
- EIF2S2 (eukaryotic translation initiation factor 2 subunit beta)
- RPS13 (ribosomal protein S13)
- NIBAN1 (niban apoptosis regulator 1)
- CYTH3 (cytohesin 3)
- RAI14 (retinoic acid induced 14)
- LRRFIP1 (LRR binding FLII interacting protein 1)
- PPFIBP1 (PPFIB scaffold protein 1)
- IFITM3 (interferon induced transmembrane protein 3)
- EIF2S3 (eukaryotic translation initiation factor 2 subunit gamma)
- RPL38 (ribosomal protein L38)
- WWTR1 (WW domain containing transcription regulator 1)
- SPTBN1 (spectrin beta, non-erythrocytic 1)
- RACK1 (receptor for activated C kinase 1)
- TTC3 (tetratricopeptide repeat domain 3)
- PLXNA2 (plexin A2)
- FAM107B (family with sequence similarity 107 member B)
- RPL23 (ribosomal protein L23)
- CD59 (CD59 molecule (CD59 blood group))
- GLIS3 (GLIS family zinc finger 3)
- IRF2BP2 (interferon regulatory factor 2 binding protein 2)
- LTBP1 (latent transforming growth factor beta binding protein 1)
- RPS11 (ribosomal protein S11)
- ERRFI1 (ERBB receptor feedback inhibitor 1)
- BMPR2 (bone morphogenetic protein receptor type 2)
